Organism: Homo sapiens
Source: Enrichr library LINCS L1000 Chem Pert
Set type: genes differentially expressed after treatment with a drug or compound
Resource: https://clue.io/

Up-regulated or higher (53):
ABAT, AGTR1, AKR1C1, AKR1C2, AKR1C3, APLP2, ASS1, CDH1, CHMP6, CLDN3, CLU, COL9A3, CTSB, CXCL12, DMD, DUSP5, EGR1, EPCAM, FGF9, FOLR1, FZD7, GRIA2, IFITM1, KDM5D, LRRC8D,
MGP, NCALD, NFE2L2, NID2, NOTCH1, NRCAM, NTS, NUP98, PGGHG, PHACTR2, PRKACB, PROM1, PTPRD, RARRES1, RASA4, SCRG1, SERPINA1, SERPINA3, SLC26A2, SLC27A2, SQOR, TCAF1, TGFBR3, THSD7A, TNC,
TSPAN7, VDAC1, XYLT1

Down-regulated or lower (35):
- XIST (X inactive specific transcript)
- ACAT2 (acetyl-CoA acetyltransferase 2)
- SHB (SH2 domain containing adaptor protein B)
- NMU (neuromedin U)
- CAV1 (caveolin 1)
- IGL (immunoglobulin lambda locus)
- CST6 (cystatin E/M)
- CYB5A (cytochrome b5 type A)
- SPARC (secreted protein acidic and cysteine rich)
- KLF4 (KLF transcription factor 4)
- SMC1A (structural maintenance of chromosomes 1A)
- PPP1R3C (protein phosphatase 1 regulatory subunit 3C)
- CSRP2 (cysteine and glycine rich protein 2)
- FIS1 (fission, mitochondrial 1)
- EGLN3 (egl-9 family hypoxia inducible factor 3)
- P4HA1 (prolyl 4-hydroxylase subunit alpha 1)
- RAB38 (RAB38, member RAS oncogene family)
- ANXA3 (annexin A3)
- CAV2 (caveolin 2)
- DIPK1A (divergent protein kinase domain 1A)
- ALCAM (activated leukocyte cell adhesion molecule)
- RND3 (Rho family GTPase 3)
- PGK1 (phosphoglycerate kinase 1)
- SEMA3C (semaphorin 3C)
- HOPX (HOP homeobox)
- BHLHE41 (basic helix-loop-helix family member e41)
- DPYSL2 (dihydropyrimidinase like 2)
- GPRC5A (G protein-coupled receptor class C group 5 member A)
- ANXA1 (annexin A1)
- TMEM45A (transmembrane protein 45A)
- KDM3A (lysine demethylase 3A)
- EMP3 (epithelial membrane protein 3 (MAM blood group))
- ZNF395 (zinc finger protein 395)
- HMGCS1 (3-hydroxy-3-methylglutaryl-CoA synthase 1)
- LIMCH1 (LIM and calponin homology domains 1)

Gene list: LJP009 PC3 24H-KIN001-055-10
